# TSG101

Organism: Homo sapiens
Source: CM4AI KOLF21J CRISPRi Gene Perturbation Atlas, Harmonizome

Up-regulated genes (253):
RTBDN, ADAMTSL2, KCNJ10, RPL3L, GRAP2, USP24, OVOL3, KLHL35, CSRNP1, IRX5, PUDP, TTYH1, TMEM89, ZC3H12B, MC5R, TEX29, CMKLR1, UBE2F, UBE2A, AHSG, ATOH7, FCRL5, IL4I1, POU2AF3, MICOS10-NBL1,
TRAF6, CCDC183, FBXO31, IRX1, TGFBI, TLE6, VEGFD, CUTA, DYDC1, OR52K1, HPGD, PAQR3, PRSS55, AURKC, C8orf76, POTEJ, ILDR2, MGARP, SIGLEC15, APOA2, BTNL2, TTLL7, OPALIN, ANKRD33, SFTPD,
FAM171A1, MYH13, CCDC70, HOMER2, GSTT2, PDXP, CRYGN, CACNA1S, TTC29, APLNR, PCDH20, PCDHGA12, VENTX, PRB3, XPO6, TBC1D28, ARSA, EFCAB12, RXRA, LMO7, YY2, RIPK2, OXLD1, LYSMD1, PABPC4,
SNX15, ARMCX6, SLC22A31, BCKDK, CD177, NR2F1, SPINT4, EPB42, LLGL1, CYP4B1, CHAD, MUC6, TP53INP2, ATOH8, CFH, KLHL33, GPR83, IGBP1, PCTP, ITGA11, NUMB, ERFE, CXCL2, LRRN4CL, COL6A3,
STYK1, FOXH1, DMRTB1, SLC9A3, C17orf113, CLDN15, ZPR1, MST1R, F2RL2, CD28, TMEM135, PTH1R, GCKR, SPACA5, KIF19, C1orf53, KIF7, MITD1, RSAD2, SCNN1D, MSLN, MAP3K7CL, PTTG2, IL22RA1, GFM2,
DGCR6, SLC7A9, PLEKHA1, MYBPC1, STX11, GALNTL5, HTR1E, MB, CROCC2, CDYL, AZIN2, VWA3B, MAB21L1, TSSK1B, LRRTM2, ATOH1, TAS2R50, PNP, MYBPC3, MRPL37, SVOP, TMIE, S100B, KAT2A, HAS1,
MS4A15, CHRNA10, LMNTD1, KCNH3, DNAH8, NPIPB7, RIT2, ROPN1L, LECT2, IFIT2, ARHGEF33, KIAA1755, UFSP1, ARHGDIG, TIGD1, SPTBN5, LCAT, PGAM4, GPR137C, LURAP1L, INHA, CFAP206, FBLN7, BHLHE40, COL4A1,
ITGB3, HOGA1, MED1, DPY19L1, PBK, SNN, VCX3A, SRL, PF4V1, ERAP1, ASPNAT, CATSPERQ, WNT9B, GASK1B, PLEKHG7, AKR1C1, SRGN, UVRAG, CBLN2, ARPC1A, NCAM1, PNMA6A, TMEM45B, NKD2, PAN3,
VSIG10L2, SMIM41, LANCL3, MFAP4, OTOS, GGT1, C11orf91, SERPINA10, NFASC, MLIP, GSKIP, TCAP, RBM26, GOLGA8H, DAPL1, GUCY1A1, SSBP4, TSPAN8, SMIM47, HOXD3, RUNDC1, PUS7L, MGA, PNMA1, PCDHA5,
BCL7B, DRC8, OLFM4, FAM186A, RWDD4, ELMO3, TTLL2, GOLGA8K, SSTR1, TTC22, CFAP65, STRA6, ZAR1L, CTBP2, SDSL, GALNT10, HLA-DRB1, CFAP97D2, SIRPG, HTR6, B3GNT3, ZAP70, BRDT, DEFB107B, DIRAS3,
POC5, LOC122526780, WDR43
